Organism: Homo sapiens
Source: Enrichr library L1000 Kinase and GPCR Perturbations
Set type: genes differentially expressed after knockdown, knockout, mutation or overexpression of the named gene
Resource: https://clue.io/

Up-regulated or higher (300):
GDF9, SETDB1, RSRP1, LINC03124, SZT2, ZKSCAN1, GUK1, WWP2, PPFIA2, ARHGAP44, P2RY4, SIKE1, UBQLN2, SPTB, SEC14L1, CDX1, ANXA9, BAZ2B, PNMT, TRIP12, DDX28, ARHGAP24, NIPAL2, PBX2, ZCCHC2,
CPNE7, FBXO38, TESMIN, RALGDS, GRIN1, APOC4, SLC35E2A, TRAF3, ZNF571, ANP32CP, BIN3-IT1, OSBP2, RBM4B, YWHAB, CNDP2, KLF17P1, SULT1B1, ACTR1B, REEP2, SNAP23, ATXN3, SLC2A4, RPS19, TRPC2, UPF1,
DAZAP1, SP110, MAP2K2, LSM6, PTPN9, PCDHGC3, AOAH, SHC3, ADRB3, HERC3, PFKFB4, TERF2, NDUFA13, TADA2A, TESK2, TTF2, EIF3H, LAMTOR3, TAOK3, TSGA10, GREB1L, GATB, ZNF606, ATF7IP2, DTX2P1-UPK3BP1-PMS2P11,
NXPE4, PARL, HCG26, DTNB, AANAT, CLEC1A, KIN, UQCR11, GPR27, ABAT, NMT2, ZMAT4, GRB10, RGR, CAB39L, CYP3A43, CCDC7, FBXL7, CPLANE1, EPM2A, SERINC3, RPP38, C3orf18, PIGK, HEMK2,
PRDM1, ANP32B, RPL36, SETD1B, NPY1R, MIA2, ANGEL1, TAT, ULBP1, KCTD3, KLHL28, RRP1, PXMP2, PSMB10, CDKL3, INSIG2, ART4, TTLL5, SLC25A22, PILRB, RALGPS1, RPL14, SLC10A1, SETD1A, PCDHB13,
COLQ, RWDD2B, LOC729164, ZNF75D, ZNF14, CCDC87, MINK1, C2orf72, SIRT3, GNAI1, MAP2K5, PGRMC2, ASH1L, ESR2, SERPINA4, NPIPB3, LSM14B, IBSP, FUT5, HSPBAP1, ARID4A, TIA1, BEST2, DPF1, USP6,
ADO, HS6ST1, CHMP6, SETD4, NEMP1, EAPP, RHOBTB1, RBM41, ZNF778, CRTC3, TGM1, TAOK2, OSBPL2, GSTM1, CYP4A11, CDKL2, DAP, FIP1L1, FAF2, CABP1, FBRS, IFI44, PNISR, CHCHD7, MTFR1,
WASHC3, LINC00342, CBX2, FUS, DGKQ, FRMD1, KLHL11, MLN, MED27, CCDC15, CCPG1, AMACR, SEMA4G, ZNF280D, CLCN2, BICRAL, CACNA1F, MBD4, WASF1, IL21R, SFI1, ATP4A, CD209, EIF1, EIF1AX,
KCNN1, RPL3, TMEM214, GBX1, CEACAM5, NAGK, ACOX2, HNRNPU, PAX7, ATR, RPS2, HLA-DRB6, HDC, PRDM2, ZKSCAN4, BRF1, ATP6V1G1, RNF13, EIF4EBP1, HEXIM1, GTF2H2B, FLJ11710, FAM182B, CEP162, ESS2,
ZNF329, C16orf95, ZNF813, PROP1, AKIRIN1, E2F2, DYRK1B, DNAJC16, KRT37, SUCLG1, BZW2, BSN, MVP, HRH2, HHAT, TRIO, RBCK1, SIK3, CDK4, KCNIP1, PDE6D, ODR4, ANKRD26, ATP2B3, HOXC5,
CBR3, VPS72, GSTM2, ESF1, NUDT11, MCHR1, RAB40C, IL36A, FSTL4, MRPS34, PCDHB3, CEP41, GOLGB1, MLL4, NASP, CLP1, ZNF345, PSPN, SSTR4, NLRP1, FZD4, GOLGA8B, NSG2, PRKCE, PKLR,
KRT6A, PES1, MYRIP, SALL1, WBP4, TTF1, NR6A1, CYP2D6, H3-4, SERPINB13, NT5M, PECAM1, EBNA1BP2, YIPF3, PAX8, TRMT61A, ZSCAN32, C22orf46P, PDE1B, PHAF1, MYCN, AASS, KCTD17, OR1D2, ALDH1L1

Down-regulated or lower (300):
EXOC6B, EGR1, ABHD14A, CDK5RAP2, OR10C1, KCNN3, IGH, DAD1, UNC93A, ANTKMT, ATP7A, P4HB, DHDDS, DENND2D, IGF2R, ARMCX3, GABARAPL3, TNNI3K, IGL, CMC4, TRIM28, ACIN1, PRDM9, PAX3, LSM12,
MCUR1, TBX10, APH1A, LILRP2, GPRASP3, RARS2, ZNF770, BCKDHA, ASB1, RPS6KA1, IGHM, TNFRSF10D, RIPK2, CTTN, CDX4, DELEC1, NEUROG2, MAGEC3, SPATA6L, ARK2N, LRRC40, TPST2, NMUR1, SCAF11, CALML5,
CADPS, TEF, NRXN1, BAGE, PCBP1, CCAR2, FOXD3, PCDHA2, LOC100507164, GMPS, NDUFS8, HKDC1, DUSP3, VCP, CAV3, FOXN3-AS2, ATP6V1G2, RASSF7, HOXD12, HOXB8, NCK2, DCAF1, CACNA1S, LRRN2, GARNL3,
SMARCD3, MZB1, FGF21, GTF2A2, IL10, DLX2, CABP2, LAMTOR5, LRRC37A4P, PNPLA3, ATP2C1, RBFA, LANCL2, PUF60, DNMT3L, ACOXL, SLC2A9, ENO3, SPRED2, H4C13, MYL4, CDC27, HEPH, MTNR1B, MRS2,
HFE, DOCK5, RECQL4, IFNA6, SSX1, TBC1D22B, TAF10, DRD3, ZNF460, TRPM2, OVGP1, CSF1, TACR1, SBSPON, RECK, CCDC9, PPP2R5D, CDC20, XYLB, GPR32, MUSK, NMRK2, TOGARAM1, ABCC8, VAV1,
STK25, UBE3C, GRIP1, TCEA1, DUSP7, MANBA, GJB3, PPARD, NRP2, RNF216, EN2, CLTC, DPYSL2, TAGLN2, MYH15, SH2D3C, CNOT9, CDCP1, NPTXR, PPARA, PCDHA5, ENPP4, CRLF3, H1-2, PAK2,
NFIB, LOC51145, CLN3, ZNF355P, BTC, PTP4A2, ID2B, SLC17A5, CNKSR1, HEXA-AS1, ITGAM, GABRB3, CAPZB, EIF5A2, PTPRS, SLC15A1, POMP, COPS8, AAK1, MAPRE1, SCIN, ACTR5, ULK4, LPAL2, ARAF,
KCNK10, NCAM2, RIPOR2, HOXD3, NPY6RP, ADCYAP1, IFNA2, DNAH6, YAP1, ARHGAP1, NRL, GNL3L, SEC22A, DNAAF1, SLC48A1, ERAP1, HSD17B14, RUNX1T1, COL16A1, CCDC33, OTOR, UBASH3A, FOXL2, TNFSF14, TMEM8B,
IRF1, ERCC6L, CCNB1, CCR6, GLRA1, CHIA, NDUFA7, RPL37, CACNA1H, BRCA2, CNTLN, ARHGAP11A, VEZT, HNRNPD, CHD7, CAVIN1, THAP11, XCR1, NSL1, SLC4A5, MAPK13, IMPG2, PPP1R37, CHRNA4, RXFP3,
HBD, EFCC1, KIAA0087, RDH8, GNG13, TMCO1, TMEM164, CDC16, BANF1, DGKE, NFKB1, IFNA1, ATMIN, HCN2, MCUB, PADI4, CUTA, AMPD2, JMJD6, MAU2, CD7, TNR, DDR1, TUBGCP2, MAGT1,
NXPE3, TGFB1I1, PDE6G, PRDM11, CXCR6, RHBDD3, POLD3, H2BC13, SCGB1D1, CD300A, MAPKAPK5, AKR7A3, ABCB4, CENPI, GRM8, BOP1, TBCE, ST18, POU5F1P4, SP3P, LMCD1, PRSS53, SOX1, LY96, FCGR1A,
TNNC1, CYB5R1, MIP, GNAI3, TMPRSS2, PDIA4, BMP8B, SHISAL1, KCNK15, OTUD7B, CENPM, CPQ, TMEM156, WDR70, ARL1, PURG, ZNF202, SMPDL3B, CMC2, PTTG3P, RIMS3, TMPRSS15, ARHGEF5, ITGAE, LZTR1

Gene list: GPRC5B knockdown 96h HT29
